BRD-A45498368_WYE-125132_MDAMB231_24_h_1.11_um
Homo sapiens, Harmonizome dataset LINCS L1000 CMAP Signatures of Differentially Expressed Genes for Small Molecules

Set type: small molecule perturbation
Association: gene-small molecule associations by differential expression of gene following small molecule perturbation
Measurement: gene expression by L1000 assay

Increased expression (74):
- CXCL8 (C-X-C motif chemokine ligand 8)
- AMIGO2 (adhesion molecule with Ig like domain 2)
- GNPDA1 (glucosamine-6-phosphate deaminase 1)
- MXI1 (MAX interactor 1, dimerization protein)
- ADIRF (adipogenesis regulatory factor)
- TPP1 (tripeptidyl peptidase 1)
- ASAH1 (N-acylsphingosine amidohydrolase 1)
- CXCL5 (C-X-C motif chemokine ligand 5)
- MMP7 (matrix metallopeptidase 7)
- UBQLN2 (ubiquilin 2)
- ITPR3 (inositol 1,4,5-trisphosphate receptor type 3)
- BHLHE41 (basic helix-loop-helix family member e41)
- SH3BP5 (SH3 domain binding protein 5)
- VAT1 (vesicle amine transport 1)
- GAB2 (GRB2 associated binding protein 2)
- RAP1GAP (RAP1 GTPase activating protein)
- MMD (monocyte to macrophage differentiation associated)
- IRS2 (insulin receptor substrate 2)
- SFN (stratifin)
- SLC16A5 (solute carrier family 16 member 5)
- AMDHD2 (amidohydrolase domain containing 2)
- FOXO4 (forkhead box O4)
- PIK3IP1 (phosphoinositide-3-kinase interacting protein 1)
- 1060P11.3
- MMP1 (matrix metallopeptidase 1)
- TUBA1A (tubulin alpha 1a)
- TNFAIP2 (TNF alpha induced protein 2)
- ITPR2 (inositol 1,4,5-trisphosphate receptor type 2)
- MAFF (MAF bZIP transcription factor F)
- PDGFC (platelet derived growth factor C)
- CST1 (cystatin SN)
- SULT1A1 (sulfotransferase family 1A member 1)
- PGGHG (protein-glucosylgalactosylhydroxylysine glucosidase)
- AHNAK2 (AHNAK nucleoprotein 2)
- TMEM135 (transmembrane protein 135)
- SQSTM1 (sequestosome 1)
- HERPUD1 (homocysteine inducible ER protein with ubiquitin like domain 1)
- CHMP4A (charged multivesicular body protein 4A)
- NPC1 (NPC intracellular cholesterol transporter 1)
- CCNG2 (cyclin G2)
- LAMP2 (lysosome associated membrane protein 2)
- ITGAV (integrin subunit alpha V)
- KLHL24 (kelch like family member 24)
- TBX3 (T-box transcription factor 3)
- PTX3 (pentraxin 3)
- BIK (BCL2 interacting killer)
- RELB (RELB proto-oncogene, NF-kB subunit)
- TM4SF1 (transmembrane 4 L six family member 1)
- TCEAL4 (transcription elongation factor A like 4)
- SULF1 (sulfatase 1)
- DDR1 (discoidin domain receptor tyrosine kinase 1)
- ABCA1 (ATP binding cassette subfamily A member 1)
- N4BP2L1 (NEDD4 binding protein 2 like 1)
- TFPI (tissue factor pathway inhibitor)
- MGST3 (microsomal glutathione S-transferase 3)
- POLD4 (DNA polymerase delta 4, accessory subunit)
- PROS1 (protein S)
- PLAAT3 (phospholipase A and acyltransferase 3)
- ANXA1 (annexin A1)
- LXN (latexin)
- SDCBP (syndecan binding protein)
- MNT (MAX network transcriptional repressor)
- GPX3 (glutathione peroxidase 3)
- TNS3 (tensin 3)
- NEU1 (neuraminidase 1)
- MYC (MYC proto-oncogene, bHLH transcription factor)
- MAGED2 (MAGE family member D2)
- KRT19 (keratin 19)
- ICAM1 (intercellular adhesion molecule 1)
- LDLR (low density lipoprotein receptor)
- FN1 (fibronectin 1)
- CHRDL1 (chordin like 1)
- MBNL2 (muscleblind like splicing regulator 2)
- RNF44 (ring finger protein 44)

Decreased expression (56):
ASF1B, AUTS2, BCHE, CCNA2, CD320, CDC45, CDC6, CDC7, CEACAM5, CENPU, CTPS1, DDIT4, DONSON, DTL, EGLN3, EMX2, EXO1, EZH2, FABP1, FANCI, FEN1, FGFR3, GATM, GCH1, GINS1,
GINS2, HAT1, HLA-DQA1, ICMT, LTF, MCM10, MCM3, MCM5, MCM6, MCM7, MELK, MYBL2, MYCBP, NR2F2, NUSAP1, PCNA, PLAC8, PNP, POLE2, PRKD3, PSPH, RANBP1, RFC2, RRM2, SPP1,
TK1, TMPO, TRIP13, TUBB4B, TUBG1, UNG
